Organism: Homo sapiens
Source: Harmonizome dataset Tahoe Therapeutics Tahoe 100M Perturbation Atlas
Set type: drug perturbation
Association: gene-drug perturbation associations by differential expression of gene following drug perturbation
Measurement: gene expression by RNA-seq

Increased expression (100):
HSP90AA1, PM20D1, PDLIM5, COL8A1, PDE4D, PDE10A, KYNU, PSD3, GDA, RACK1, HNRNPA2B1, MAML3, CDH11, CENPF, DOCK4, GRAMD1B, CD55, PITPNC1, ANTXR1, NALF1, SMOC1, CD109, HSPD1, TUBB4B, NUCKS1,
SLC39A8, DOCK5, CTIF, EEF2, ZSWIM6, SH3KBP1, VCL, SLC2A13, COL5A2, PRKN, BASP1, ACTG1, TOP2A, SFPQ, SLC7A11, ADARB2, POTEF, MKI67, ATXN1, PABPC1, PDE7B, HNRNPH1, RAD51B, ASPM, SMAD2,
SRGAP1, ATP2B1, TUBA1B, CYP1B1, KIAA0825, RAB3B, COL4A5, FNDC3A, HSPA8, RPS4X, EXT1, DYNC1H1, CBX3, INTS6, SMC4, RPL26, NTN4, SET, LDHA, CTSL, HUWE1, TPM3, PRSS23, P3H2, DDX5,
ASPH, DNAJC5, HNRNPA1, RPL9, DST, PTEN, PTPRM, NR4A3, EXOC4, CALM2, TGFBR1, SLC25A5, PLEKHA5, PRDX1, PHLDB2, CALM1, BCAR3, FMNL2, FLNA, ZBTB38, AKAP13, BMP6, CSNK1A1, RPS3, HNRNPC

Decreased expression (100):
HSP90B1, HSPA5, FN1, GAPDH, NAMPT, CXCL8, CANX, PTMA, ERO1A, PDIA3, UBC, RTN4, RPS6, ELL2, SCD, RASSF8, GARS1, OGA, GOLGA4, PDIA6, FAM13A, RPLP1, TMSB10, KMT2C, PDGFA,
VIM, PDIA4, TFPI2, RBPJ, P4HB, ERRFI1, KDM3A, GFPT1, HIF1A, USP3, P4HA1, MDM2, PGK1, SPAG9, WDR45B, HILPDA, LMAN1, TENT5A, SEMA3A, RAB1A, MXI1, ANXA1, PTGR1, NUP58, IFIT3,
GBE1, AHNAK, STARD4, RBM39, ATP13A3, KMT2E, NPEPPS, DDIT4, RAP1B, WSB1, TPD52, NGLY1, S100A6, COPA, TAF15, MORF4L2, ZNF292, KDM6A, BNIP3, HNRNPU, HELZ, IFIT2, BIRC6, HLA-B, TAF1D,
AGAP1, RYR2, RIOK3, EPB41L3, UBA6, PHF21A, NBAS, RPL12, ANXA2, EFNA5, CDC73, AGFG1, ACBD3, PJA2, WTAP, DHRSX, RNF24, BHLHE40, TBXT, IARS1, RRBP1, SUCO, SOD2, ADAM17, S100A10

Gene list: Docetaxel_NCI-H460
Docetaxel perturbation in NCI-H460 cell line (Tahoe Therapeutics)
